# Phenothiazine-36 mg/kg in Corn Oil-Rat-Liver-3d

Organism: Rattus norvegicus
Source: Enrichr library DrugMatrix
Set type: genes differentially expressed in rat or human cells and tissues after a compound
Resource: https://ntp.niehs.nih.gov/drugmatrix/

Up-regulated or higher (354):
Aadac, Abcb11, Acaa1b, Acaa2, Acadl, Acadm, Acads, Acadvl, Acat1, Acox1, Acp3, Acta2, Adh4, Adhfe1, Adi1, Adora1, Adra2b, Adss2, Adtrp, Auh, Aifm1, Akr1a1, Akr1c3, Akr1d1, Akr7a3,
Alad, Aldh3a2, Aldh6a1, Amacr, Amfr, Anapc11, Apoa1, Asgr1, Asgr2, Asic3, Atp5f1a, Atp5f1c, Atp5f1d, Atp5mc1, Atp5mf, Atp6v0b, Baat, Babam2, Bckdhb, Bkgd, Bola1, Bsg, C17h6orf62-ps1, C1qa, C3,
Ccdc126, Ccs, Cd302, Cdh17, Cela1, Ces1c, Ces1e, Chmp5, Chordc1, Chpt1, Churc1, Ciao2a, Cib1, Clta, Cmbl, Cops9, Cox7a2l, Cox7b, Cpn1, Cpq, Cpt1a, Cr1l, Creld2, Crym, Cstb,
Cth, Cxcl9, Cyb5a, Cycs, Cyp1a2, Cyp2a2, Cyp2c11, Cyp2c22, Cyp2c6, Cyp3a18, Cyp3a23-3a1, Cyp4f6, Cyp7a1, Dctpp1, Dcxr, Ddx27, Decr1, Dnaja2, Uox, Ebpl, Echdc2, Eef1b2, Ehhadh, Eif2s1, Emc3,
Ephx1, Erp29, Etf1, Etfb, F10, Fabp1, Fabp7, Fads2, Fahd2a, Fam162a, Fasn, Fcna, Fetub, Fgb, Fh, Fkbp11, Gadd45gip1, Gamt, Gc, Gch1, Gchfr, Gclc, Gclm, Gdi2, Gk,
Glyatl2, Gnmt, Got2, Grhpr, Grpel1, Gsta2, Gstm1, Gsta3, Gstt3, Guk1, Haao, Hadh, Hadhb, Higd2a, Hikeshi, Hmgb1, Hmgn1, Hoga1, Hprt1, Hsd17b10, HSD3B, Hsd3b7, Hspe1, Hypk, Icam1, Isca2,
Itih3, Itih4, Khk, Lamtor2, Lamtor4, Lcat, Ldha, Ldhal1, Lipc, LOC302085, Lrp11, Lypla1, Manf, Map2k5, Mat1a, Mbl1, Mcee, Mdh2, Mgmt, Mgst1, Micos10, Mif, Mogs, Mpc1, Mrpl15,
Mrpl16, Mrpl17, Mrpl21, Mrpl28, Mrpl32, Mrpl41, Mrps11, Mrps16, Mrps25, Mrps33, Mrps35, Msrb1, Mtx2, Myd88, Naxd, Naxe, Ndfip1, Ndufa10l1, Ndufa3, Ndufa5, Ndufaf8, Ndufb5, Ndufb7, Ndufb8, Ndufs2,
Ndufs6, Ndufv2, Nedd8, Ninj1, Nipsnap1, Nme2, Nnt, Nptxr, Nr1h3, Nrbp2, Nrep, Orm1, Park7, Pbld1, Pdia3, Pdia4, Pebp1, Pemt, Pfdn1, Pfdn5, Pfkfb1, Pgrmc1, Plau, Pmpca, Pmvk,
Pold4, Pole4, Polr2i, Ppcs, Prdx1, Prdx4, Proc, Prph, Psma1, Psma2, Psma5, Psma6, Psmb2, Psmb3, Psmb4, Psmb7, Psmc1, Psmc4, Psme1, Psme2, Pxmp2, Pyroxd2, Rab11a, Rab29, Rab5if,
Ran, Rbbp7, Rbis, Rbp1, Rdh10, Rdh11, Rdh16, Retsat, RGD1564906, Rida, Rnf7, Rpl10, Rpl18, Rpl23, Rpl32, Rpl35a, Rpl39, Rpl6, Rps10, Rps11, Rps15, Rps20, Rps5, Rps6, Rps7-ps20,
Rps8, Rpsa, Samm50, Sar1b, Scp2, Sdc2, Sdf2l1, Sdf4, Sec11c, Selenow, Serp1, Serpina3n, Shmt2, Slc22a1, Slc22a7, Slc25a20, Slc25a33, Slc27a2, Smpdl3a, Sod1, Sod2, Spon2, Spp2, Sqor, Ssr2,
St3gal6, Stard10, Stmn1, Suclg1, Sult1a1, Sult1b1, Sult1e1, Tacr1, Tbca, Timm13, Timm21, Timm23, Timm8a1, Tmed2, Tmem14c, Tmem150a, Tmem205, Tmem256, Tmem97, Tmt1a, Tmub1, Tor1a, Tpt1, Tram1, Trap1,
Trappc6a, Trir, Tsc22d1, Tsku, Tspan31, Tst, Ttn, Tuba1b, Txn1, Txndc15, Txnip, Ubl4a, Ugdh, Ugp2, Ugt2b15, Upb1, Uqcc2, Uqcrh, Use1, Vdac3, Vps29, Vrk3, Vtn, Washc3, Wfdc2,
Xpo1, Yipf1, Ywhah

Down-regulated or lower (246):
Abcc2 Abi1 Acly Acox2 Acsl1 Acsl4 Adh1c Adipor2 Adora3 Ahcy Akr1c14 Alb Alcam Ang Angel2 Anp32a Apcs Apoa2 Apoa5 Apoc1 Arg1 Arhgef7 As3mt Aspg Tat
Atg101 Atp2b1 Atp5mc2 Atp5mc3 Avpr1a Banf1 Bri3 Btg2 C1qc C5l1 C9 Ca3 Canx Ccdc80 Ccnt2 Cd63 Cdc42 Cdc50a Cdip1 CES5 Chst10 Cideb Cisd1 Clp1 Clu
Cnot8 Comt Copz1 Cp Cpb2 Cpd Cpne3 Crat Crb3 Creg1 Cul3 Cxcl12 Cxxc5 Cyp2e1 Cyp51 Ddx24 Ddx6 Dgat2 Dlc1 Dnajc3 Dpys Ebp Eci3 Eef2 Egfr
Ei24 Eif3a Eif5 Enpep Ergic1 F5 Faap24 Fads1 Fmo5 Fndc3b Fos Ftcd Fth1 G0s2 G6pc1 Galnt2 Gbe1 Gda Gldc Glod5 Glul Gnpnat1 Hacl1 Hal Helz2
Hmga2 Hrg Hsd17b6 Hspa5 Ibsp Icam2 Ier2 Inhbe Inpp5b Insig2 Irf2bpl Jade1 Jpt2 Jun Kctd6 Klf6 Klf9 Pnp Lamp2 Lman1 Lrp6 Mag Magt1 Med1 Mgat3
Mmp2 Mrps5 Msl2 Msmo1 Mst1 Mtarc2 Mtdh Myh9 Ndufb10 Nedd4 Nf1 Nfe2l2 Nfib Nlgn2 Npc2 Nr0b2 Nr1h4 Nsdhl Nsmaf Ntmt1 Otc P4hb Pabir1 Palm2akap2 Papss2
Pck1 Pcsk7 Pdlim5 Pecr Pgam1 Pgap2 Pgap6 Pgrmc2 Phb2 Pigr Pklr Plg Plk2 Plpp3 Pon1 Popdc2 Ppp1r3c Ppp3ca Prlr Prodh2 Psmd2 Psmg1 Pts Qki Rarres2
Rbm48 Rdh7 RGD1561181 RGD1565889 Rnase4 Rnf103 Rpl12 Rps17 Rps3a Rras2 Sat2 Sc5d Secisbp2l Selenbp1 Selenoi Selenop Serpina3c Serpind1 Serping1 Sert1 Sft2d2 Sgta Slc22a18 Slc25a25 Slc25a30
Slc25a45 Slc39a8 Slc40a1 Slco2b1 Smad5 Smpd1 Spcs3 Sptbn1 Srd5a1 Srrm2 Srsf11 Stap2 Stat3 Stt3b SULT1C1 Sult2a1 Dst Sumo3 Sypl1 Tars1 Tcp1 Tdrd7 Tent2 Thnsl2 Tln2
Tmed7 Tmed9 Tmem176a Tob2 Tpcn1 Trib1 Trim28 Tubb4b Ube2b Unc5a Unc93b1 Uso1 Vegfa Vkorc1 Wbp1l Zbtb7a Zfhx4 Zfp36 Zfp36l1 Zfp513 Znrf1
